Organism: Homo sapiens
Source: KnockTF
Method: differential expression after knockdown or knockout of a transcription factor or cofactor; direction is not given

Most changed genes, in the source's order (500):
HLTF, STAG2, WASHC4, CCL20, STARD4, KLHL15, BAZ1A, ZNF260, F8, UPF2, RBM4, CIRSR, MORC3, MSH2, RECQL, SACS, TOPBP1, AHCTF1, NEDD4, RND3, RWDD4, KIF5B, SLC39A10, RRM2B, KIF15,
ANLN, ZNF12, IFT88, NRIP1, USP1, TMEM52, ANKRD1, G2E3, PTER, ETFRF1, CXCL12, PLOD2, ARHGAP18, MIB1, TMEM47, NAMPT, SNAPC1, PRPF39, SHPRH, USP16, RWDD3, THUMPD1, MAML2, BIRC2, NR1D2,
CEBPZ, CUL2, EPS8, ARHGAP12, SESTD1, SSTR4, RANBP6, AGL, KCNN2, WBP4, ANXA1, PPP1R12A, SKIC3, PLRG1, P2RY2, SLK, LYSMD1, RPS11, THOC2, PANK3, SHTN1, DNAJB4, IPO7, ARFGEF1, GRAMD1C,
SLC25A46, CDC7, KCNK2, BBX, PALB2, GALR2, IL6, SHOC2, KIF2A, ZNF121, RB1CC1, SECISBP2L, MAP4K3, ZNF195, CCL21, IL7, RSBN1, LYSMD3, HHIPL1, WRN, NEK7, DHX36, DLGAP5, UAP1, TCF4,
ZNF227, CETN3, CENPE, SAMTOR, INHBC, USO1, NMD3, ZNF146, SLC7A11, TOP2A, PDGFD, RAB11FIP2, APPL1, SPOPL, OTUD6B, ZXDA, SCNN1B, ZNF432, ZC3H7A, SIRT1, ROCK2, POLG2, ADAMTS14, SLC22A12, ATG4C,
TTF1, SOCS4, MMRN1, METAP2, XIST, SCN3A, CCDC9, TRAPPC8, NUF2, NFXL1, ZHX1, DYNLT3, SMARCAD1, FYTTD1, MYCBP2, PLEKHA1, FBXL9P, POLK, ATR, PRP4K, PRR7, GBP3, UBXN7, TMEM87B, KIT,
PPIP5K2, ADRA2C, C11orf96, CHST6, TOP1, NBN, RASL12, FXYD4, ZNF575, INSIG2, HSP90AA1, FAR1, LRPPRC, SEC62, SLC26A2, KIF11, CTR9, GMFB, ITGAV, CHADL, RBMXL1, RMI1, B3GALT2, DMBX1, SNX4,
PLA2G4A, SYT1, PNPLA8, HMGCS2, MALAT1, LCE3D, RBBP8, TIGD1, RANBP2, LRRC61, LYVE1, LRIT1, TAF1D, MAN2A1, C22orf15, TMEM123, MYF6, IFI16, ADGRL4, GIN1, INHBA, LXN, CALCRL, TPSG1, SLC4A3,
DYNC1I2, DLD, QPCTL, TPSB2, HCRT, ZNF776, ARL13B, ZNF182, TUT1, PAF1, FZD6, UGCG, CCL22, EIF3E, HMMR, PDHA2, HBM, SLC39A2, RLN1, ZNF703, PRAP1, RNF13, ANKIB1, TOPORS, CLK1,
DEK, SLTM, VRK2, CLOCK, POT1, TMEM106B, RRP15, ACADM, CRNKL1, HLA-DMB, GJD4, TTLL6, PPAT, PYROXD1, PJA2, MCTP1, DNAJB14, KCTD3, SMC2, ADAM9, FAM13B, TSNAX, GALNT1, SAXO1, GLCE,
MAP4K5, SLC35A3, FNBP1L, AIMP1, FGR, STAG1, MYSM1, ANGPT2, RAI14, FILIP1, PHACTR2, TNPO1, ASPM, CTSO, BTAF1, ASNSD1, HIF1A, FCGBP, NOMO3, SUCLA2, PIK3CA, DNAJC3, EMCN, MAP1B, TMEM154,
RAPSN, NFYB, LINC01587, CDX2, CDH9, MYO6, ASCC3, UBLCP1, RASA2, MYO1E, PLPP3, GNAI1, PIK3R1, TWSG1, GLIPR1, SLC38A3, PCGF5, THAP1, SLC12A2, ATCAY, KIF14, SPIN1, TBX15, NKPD1, KRTAP5-8,
ZRANB2, TBK1, APPL2, LOC644656, FERMT2, NUP35, DMRTB1, KTN1, DENND2B, CFAP206, TAX1BP1, LINC02915, TM6SF1, HRH2, CLDN10, USP47, ZNF83, ATXN7L2, CXCR4, CD247, SSB, RPL27A, ACSL3, TBC1D23, ZNF222,
IL6ST, SPPL2A, KRCC1, SLC27A3, CHMP2B, LEO1, DHX29, PCDHA9, ORC3, PROX1, NME5, MPHOSPH10, WDR47, WWP1, KLHL28, ADAM10, LRRC58, PMAIP1, DIS3, DDX21, PSAPL1, UFSP1, THOC1, PGM2L1, PRMT7,
BIRC6, GDI1, ANKRD28, AGT, ALCAM, FNDC11, CCNE2, SEPTIN10, ITGA2, RSPO1, LUC7L3, GPBP1, ATP6V1C1, EXOC1, MYH13, ZBTB11, KCTD12, WDHD1, MIGA1, PPIG, FHIT, MRPL52, CCIN, EXOC5, IL24,
KIF3A, NUCB2, COMMD8, DDIT4L, PRPF38B, CCL4, RPS6KA3, OLFML2A, RHBDL1, SRBD1, PICALM, LCP1, USP8, CUL5, LCN8, NOC3L, ZNF502, ZNF155, BBS12, GABRR2, SPTBN2, ZNF189, SERPINB2, DIAPH2, ZNF319,
BTN3A2, PRKX, S100G, COL16A1, PLS3, ANKMY2, VPS54, ABCE1, AGPAT5, HAUS3, MTF2, BNIP2, PORCN, CPNE3, ZBTB1, SREK1IP1, PIBF1, ATAD2, CRLF1, CCND2, SNX10, AADAT, PGM3, RYBP, ASB12,
HBBP1, VAMP5, TSHB, NDC80, SIGLEC15, ERBIN, PSMC6, TRH, PRPF40A, BSN, CEP55, SCUBE2, RAB37, FERRY3, MTA2, ZNF331, TTC32, NEU2, GLIS3, CLEC4M, GOLGA5, ANKRD36B, C1GALT1, ZNF624, SCP2,
ZNF615, TLR4, SLC38A2, DPY19L3, SMC6, PEX11G, POTEM, PHF14, IZUMO2, AMIGO1, GNL2, INCENP, IRX3, CLEC2L, PDGFRB, UMOD, C21orf91, ZNF644, INTS2, FNDC7, POLI, FAM167B, FIGNL1, ARL5B, TRMT11,
TCF19, FGF2, GTF2IRD2B, LOC100272216, REL, TMEM207, ZNF267, WDR75, CHRNA5, OR2S2, ZDHHC17, NUP107, SLC23A1, FBXO5, ZBTB42, TEX44, FBXL8, REV3L, FAM174B, SPAST, DICER1, MYL3, HSPA13, CEP57, SMURF2

Perturbed factor: MAF (DataSet_03_154)
